ACTR5
Homo sapiens, CM4AI KOLF21J CRISPRi Gene Perturbation Atlas, Harmonizome

Up-regulated genes (257):
OXCT2, CERS3, SLC25A45, PRSS54, H3-5, FAM228A, CCDC42, ORM2, GBP4, TEKT5, PCDHGB5, C17orf113, ARL5C, LRRC46, PRR22, ITPKA, MSANTD5, ZNF195, RDH10, TTC16, MRPS17, GALNTL5, SOSTDC1, CPNE1, COX11,
PCDHGB3, SLC46A2, ACSM1, TLE5, TERB2, NPIPA3, LILRB4, SH2D7, SERPINB2, MYCT1, SLC2A5, CHRAC1, GLS, MGLL, FAM135B, SLC7A9, NAT16, CATIP, SLC35D3, PRR29, SLX1B, SLC35G5, LHX6, GOLGA6L7, ARL13A,
BAIAP3, IL36G, CSMD3, SLC15A4, KCND2, IP6K3, IGF2BP3, COG1, PCCB, CAMK2A, IFITM1, SRGAP1, WDR64, NLN, CCL27, PROB1, WFDC6, HELT, LEPROTL1, METTL24, APLF, CANX, KCND3, RLN3, LRRC74B,
TPTE, HLA-DQA1, RNF113B, GAB3, ATP7B, PDC, IGFL4, C19orf38, SLCO2B1, NHP2, MRPL4, ESCO2, SLC35G1, SHBG, LRRC43, S100Z, CFAP157, RIOX1, CLCNKA, ISM2, ACKR1, C22orf31, FCMR, GOLGA8Q, LRRC14,
SDK2, CD164L2, PNRC1, OCSTAMP, MAGEC3, FEZF1, CRISP1, GALP, C2CD4B, PXDNL, COX4I1, HUS1B, FAM89B, GALNT6, SIGLEC15, SMIM28, LHPP, OR2A1, TAFA3, GJA9, PPP1R3C, TTLL13, TMEM50B, ZNF580, RBM46,
PKP4, TPM2, PAGE4, PGM5, AKAIN1, RSPH10B, H1-8, SKIL, ACER1, ZIC3, GIMAP1, DQX1, SLX1A, TMEM212, RAP1A, DDX56, MRPS18A, TRAPPC3, LRRC66, TTC17, SLC17A6, RPL23A, OTOR, KCNJ4, IFNAR2,
KIDINS220, TMEM225B, TTF2, TAPBPL, NR6A1, GPD1, ZNF423, PSORS1C2, IL12RB1, FNDC5, GNG13, NLRP7, TBX20, SLITRK1, ZNF672, IHO1, EVPL, FCRLB, PPHLN1, GPAT2, ETV7, ADAMTS7, CFP, NCKAP1L, LAMP5,
CPSF1, TRPM8, NKRF, OR1C1, KCNF1, NPC2, SAXO4, YBX1, CLDN5, ERFL, CPB1, RIOK3, HRH4, SNRNP48, UQCRH, MESP1, SLC22A9, NRGN, NUTM2F, ENTHD1, ADAM12, BABAM2, EGR4, XKR3, SLC52A1,
DEMA1, KRABD2, FXYD2, FLRT3, DISP1, OR3A1, INSYN1, PLIN1, PLN, TRIM74, WFDC10A, GPR150, SLC7A4, PATJ, FOSL1, PCDHGA8, APOBEC3A, JADE3, FAM76A, PNLIPRP1, TOMM20L, SPATA31C2, CFAP45, JAML, MARCOL,
FLVCR1, OPA1, LOC124903233, B3GNT4, GLRA3, NECTIN1, GAD1, KIAA0040, LGALS4, TUBA3D, ATOSA, C8G, OR2T8, CFAP36, ARHGAP15, SERPINB7, EBF2, LMOD3, NRDE2, RNF225, BAZ2B, MROH2A, CRH, MRPL54, KASH5,
NPIPB15, DUX4, PCDHGA3, LMX1A, WDR77, KRT17, ZDHHC19
